Set: BRD-K52015643_-666_MCF7_6.0_h_10.0_um
Species: Homo sapiens
Database: Harmonizome dataset LINCS L1000 CMAP Signatures of Differentially Expressed Genes for Small Molecules
Set type: small molecule perturbation
Association: gene-small molecule associations by differential expression of gene following small molecule perturbation
Measurement: gene expression by L1000 assay

Increased expression (8):
CAST, HES1, MAP7, OLFM4, PCSK1, RGS4, SCPEP1, SGK1

Decreased expression (3):
- EIF5A (eukaryotic translation initiation factor 5A)
- AKAP12 (A-kinase anchoring protein 12)
- GPX3 (glutathione peroxidase 3)
